NPM1 (DataSet_04_046)
Homo sapiens, KnockTF

Method: differential expression after knockdown or knockout of a transcription factor or cofactor; direction is not given

Most changed genes, in the source's order (500):
PLS3, KIF12, TIE1, TMPRSS3, ABCC6, LOC440028, SH3RF2, AK5, FZD9, CMKLR1, CNTN3, MAP6, CTNNA2, PRDM16, LPP, KNDC1, RIMBP3C, GPX5, ATP13A4, VRTN, DMRTC2, SYN2, ONECUT1, ALDH7A1, SUGT1P3,
ADAMTSL3, NKG7, ENPP6, MFAP4, MT1G, H3C13, FGF9, LRRTM2, MCTP1, EXD1, KRT73, MAGED4B, OR2L2, SHD, TRPM3, DDX60, PARP8, PIGR, TMPRSS11B, TSTD1, ABCC6P1, MEGF11, KCNK15, XAGE2, KLK7,
LPA, LOC645434, SLC25A48, LOXL1, SYT1, BMP7, RND3, RAX, RHBDL2, SLC22A11, MTNR1A, ADCY5, SNX31, TBC1D26, MYOF, MADCAM1, PLXDC1, CEND1, CSH2, HAL, BGN, EFS, CKM, FAM182A, CRB1,
CCDC33, PTPRK, CTRC, FAT3, CNGB3, DRC3, CSF1R, GABRA5, PDE6B, NPM1, BCL11A, PGM5, ULK2, PKD2L1, PALLD, MOG, CXCL1, CALD1, PLAC8L1, NGEF, TRIM60, MUC12, MYBPC2, LHX3, H2AC19,
G0S2, LMO3, SCTR, CLIP4, ANKRD53, TRPM8, IGFBP3, F2RL1, TMEM184A, TTC39C, ANKK1, SCUBE2, SLC9A4, FAT4, LOC613038, LYPD5, TCF24, ATL1, HPCA, FRY, MYH7B, CA14, MTTP, TPPP2, CYP4F3,
UGT2B15, TMEM132B, IL11, AOX1, GABBR2, GIMAP6, OR10S1, TPRXL, MMP25, IFFO1, TLL2, SLC6A2, GLI3, PMEPA1, NR5A1, SULF1, ECE2, JPH3, RAET1L, TGM4, SGSM1, RAB37, CIMIP2C, TAS1R2, ALOXE3,
SULT1C2, CYS1, NOX5, ESPNP, SLC5A2, BEND2, GRIN1, TNS4, HPCAL4, TGFBI, CXCR4, FMOD, MSI1, VWA5B2, SVOPL, PRDM1, DBIL5P, CALCA, SLC4A3, ACOXL, DNAJC5G, ADAMTS17, TKTL2, SPNS3, NPAS2,
MAP3K13, TACC2, SCML1, LAMC3, ST6GALNAC2, CDHR2, IGSF9B, AQP6, POU4F3, IL12RB1, SACK1E, HOXA3, GNAI1, GDF1, POSTN, GH2, LRRC1, FXYD6, MEP1B, HUNK, EPHA2, LGSN, GOLGA8F, KCNJ16, CXADR,
PTPRN2, ENHO, ANKRD20A4P, RCAN2, FAM170B, MSRB3, OR4F21, TMEM151B, GLIPR1L2, HEPHL1, OR2Z1, AGBL4, CXXC1P1, CATSPER4, CPNE4, TOX, XAGE5, ITIH4, RNASE4, SYCE1L, TSPAN10, ADCY2, H2BW1, NPR1, MSC,
NINL, VNN2, HOXD4, KCNE1, SATB1, C17orf107, ERMN, DNAH7, TNFRSF6B, CAPN6, KLF8, MSLN, CCKBR, BCAN, KCTD1, SLC30A2, SCN3B, KLHL25, ARHGEF33, LOC100288123, H1-5, PIERCE1, SERPINB8, TMIE, H1-1,
SLC18A2, BTNL3, CT45A3, LMCD1, RIMS4, WWC1, AZGP1, DCST1, TMEM40, ADAMTS13, MTRNR2L8, PRKCG, FSIP1, TFDP3, CHAC1, CRHR1, IL34, KCP, CLC, MRPL30, GNMT, FCGR3A, SPATA31H1, PRAM1, SIRPB2,
ISG20, GATM, CDH1, ADRB1, EDN1, CEBPE, UPB1, APOBEC3H, SLC17A9, RASAL3, GCK, ENDOU, C7, RBP1, IGFBP2, MYCT1, PLEKHG3, FAM194C, HRH4, CCNJL, PCNX2, DAB2IP, STAMBPL1, GPR65, CELF6,
LMAN1L, ESPNL, IL17RD, AHSG, KIAA1755, GJA1, SH3RF1, AUTS2, CADM3, OLFML2B, ACTG2, GABRB1, ASB5, HTR4, PKNOX2, CX3CR1, VWA3B, FAM110B, SP7, PYGO1, TAS1R1, LRRN4CL, ADAMTSL1, TRPC2, OR2T10,
ZBTB7C, FSCN2, HEATR4, TMEM221, MYBPC1, ZNF98, SCAMP5, MIA, TAS2R60, KRT15, LAT2, ALCAM, UBL4B, GGN, GATA4, CHRM3, SOX13, COLQ, STC1, ZAP70, CALCRL, PTPN14, KRT2, PAX5, OR2C3,
TXNIP, HNF4A, FGF22, ETV7, LRAT, ADHFE1, TMEM169, FCER2, SEC16B, NXPH1, TAF1L, TTLL9, GALNT13, JAML, KIF26B, LINC03040, NMB, NFAM1, PKHD1L1, CEACAM1, PPP4R4, TSPAN8, TSSK6, SFRP5, KRT79,
BIK, ALB, IQCF3, DGKG, ATP8B1, SPEF1, P2RX3, NCF2, SPDEF, MMP24, GUCY2D, TRIM54, PLEKHA6, CABP1, FAM131B, C4orf36, SERF1A, APOLD1, TMPRSS2, CLECL1, C5orf47, PALM2AKAP2, DDIT4, PRR22, FBN3,
ZMAT1, OR7C1, GABRA2, PHYHD1, PCP4, SCNN1D, CFP, LCN12, NCR3, OSCAR, ATP6V1C2, RASL10B, IL4I1, PCDHB5, TREM1, PSTPIP1, CDH22, C1orf105, DNM1P35, SNORA71C, LOC100240735, OR1F2P, TLR1, GARIN5A, PCSK1N,
KLHL10, GOLT1A, HIGD2B, C9orf153, LCN6, TEKT3, TAS2R41, ARRDC4, MCF2, KCNA6, KLKB1, WNK3, CAPN8, MMP23A, LAIR1, RAET1K, MYO10, CXCL3, SLC4A9, ZNF439, NICOL1, CCL2, FAM50B, FOXD4, HLA-DMA,
COL9A1, ASCL2, RBMS2, MESP2, FPR3, SNORA84, C10orf95, DRD4, CAPN3, FSTL4, TMTC1, TNMD, MAMLD1, SLC4A8, CREB3L3, LIMCH1, CD5L, TBX21, CRYBB1, RASD2, TRIM9, RASSF2, ZDHHC15, DNAH11, HOXA1,
HLF, EYA4, MEP1A, KCNIP3, OGFRL1, SMAD9, PTGFR, MAGEA10, USHBP1, C1QL1, MATN3, PTPRE, GNAT2, DAGLA, ADAMTS7, PAQR5, ZNF365, CXCL9, PARVG, SRRM4, DNAJA4, NLRC5, ADCYAP1, CACNA1A, IGLON5
